# CKMT2

Organism: Homo sapiens
Source: Harmonizome dataset LINCS L1000 CMAP CRISPR Knockout Consensus Signatures
Set type: gene perturbation
Association: gene-gene associations by differential expression of gene A following perturbation of gene B
Measurement: gene expression by L1000 assay

creatine kinase, mitochondrial 2 (sarcomeric). Mitochondrial creatine kinase (MtCK) is responsible for the transfer of high energy phosphate from mitochondria to the cytosolic carrier, creatine. It belongs to the creatine kinase isoenzyme family. It exists as two isoenzymes, sarcomeric MtCK and ubiquitous MtCK, encoded by separate genes. Mitochondrial creatine kinase occurs in two different oligomeric forms: dimers and octamers, in contrast to the exclusively dimeric cytosolic creatine kinase isoenzymes. Sarcomeric mitochondrial creatine kinase has 80% homology with the coding exons of ubiquitous mitochondrial creatine kinase. This gene contains sequences homologous to several motifs that are shared among some nuclear genes encoding mitochondrial proteins and thus may be essential for the coordinated activation of these genes during mitochondrial biogenesis. Three transcript variants encoding the same protein have been found for this gene. [provided by RefSeq, Jul 2008] (NCBI Entrez Gene Database, 1160)

Increased expression (250):
TXNDC9, KRT19, MGP, RPS4Y1, LIMCH1, S100A8, CXCL14, TMSB15A, FBXO21, ADIRF, TM4SF1, COL11A1, NNMT, PTGER4, OLFM4, LMO3, ASPN, SFRP4, ARHGDIB, CYP4B1, FABP4, ATP9A, PCNA, TFPI2, RHOBTB3,
ZW10, CD9, FLRT3, CHRDL1, COBLL1, CST6, CHGB, CEACAM6, NTS, LRRC15, COMP, GNAS, DACH1, RCAN2, PDLIM3, LAMP5, KCNS3, CDC20, MAF, MXRA5, HOPX, INHBA, NEFH, SNAP25, KRT7,
SLC75A1, GSTA4, SOX11, PPARG, COLEC12, CLEC3B, PCP4, ANOS1, PCCB, CRABP2, PDGFRA, CCDC86, EMP2, ARMCX2, POLR2D, TMEM158, KCNK3, SELENBP1, NDN, GUCY1A1, PTS, MIR22HG, FBLN1, RTN1, TIMM8B,
SERPINF1, LOC283683, HAT1, S100A9, NMU, RAPSN, CRYM, PTGIS, SNRPB, PNMA8A, PLAAT3, MMP7, FHL1, CPB1, PDGFRL, DCLK1, FSTL1, PCSK1, MAOA, NPR3, MCM6, ASS1, NXN, NBL1, GNG11,
CHKB, THBD, HEY1, SFTPD, INA, CCN5, PPL, SRC, CACNA2D2, CHI3L2, ANGPTL2, CANT1, DEGS1, MDFIC, AMIGO2, DSTN, ADGRG6, XYLT1, DCN, ALDH1A3, DPYSL3, SRPRA, CRYAB, NRIP3, TUBB2A,
ARMCX1, THBS1, EMP1, CENPU, COX7A1, LRRC8B, KIF20A, MFAP4, NDNF, JAG1, MICAL2, PTPN13, PROCR, CRABP1, LCP1, ADIPOQ, PPIC, JPT1, CTSZ, A2M, PXDN, SLIT2, P3H2, HPGD, GALNT1,
ST6GALNAC5, PBX1, STMN2, SMYD3, GPM6B, TYROBP, PAPSS2, KRT8, SLC24A3, FRZB, TGFBR3, PFDN4, UNC13B, HMGN3, PCLAF, SUPV3L1, MMP11, OXA1L, HGF, AHNAK2, ABCA3, STON1, RIN2, LMNB1, RHOBTB1,
HS3ST2, THBS2, ATP5MG, DDAH2, GLT8D2, OLFML2A, PON3, ADAMTS1, CEP15, PCOLCE2, AXL, RTN2, DIP2C, ADGRL2, SEMA3C, MAGED1, ATP10A, CENPE, NR4A1, TSPYL5, G0S2, HOXC10, CTSK, EFHD1, SOX9,
TGFBI, MLF1, PIP, SNCAIP, BCL11A, PKIA, NR4A2, TRPS1, SPINK2, ZSCAN18, TSPO, DOCK4, ABCF1, ECHDC3, ADGRF5, HSPB8, AKR7A2, NSG2, PLEKHM1, TMEM45A, CAVIN3, BICC1, TMEM100, MYCL, FABP5,
PTPRM, RPL10, SRGN, PDZRN3, CILP, GPRC5A, SETBP1, NIBAN1, SPR, CDH11, FEZ1, FASN, CDKN2C, FCER1A, RGS16, GALNT11, PPP1R3C, HMGB3, SHOX2, DDR2, ZNF532, CHEK1, TUFT1, HMGCS1, DHRS7

Decreased expression (250):
BST2, CA2, G3BP1, XIC, PEG3, CANX, STK10, TIMM9, ADD3, SLC16A1, IFI44L, ERAP2, HERC6, MMP12, KRT14, ISG20, LGALS3BP, IGF2BP3, ATOX1, CHI3L1, MXI1, SUCLG2, AQP9, GCH1, ISG15,
ARG1, STAT1, HSPA8, CXCL10, IFIT3, GBP1, TCTA, KLF4, PTBP3, HSPA2, IRF1, TXNIP, MSX1, ARHGAP26, IL15, EGLN1, UGCG, DNMBP, TPD52, HAL, RRP12, NLGN4X, ITM2C, LYST, IRS2,
KLK11, WARS1, OAS3, H1-10, ENOPH1, SCGB1D2, TSPAN8, LARP1, NT5E, ABCG2, F2RL1, TMEM38B, SCGB2A1, SERPINA5, CAB39, MDK, CCNG1, BSG, ELL2, KLK10, CXCL11, RCBTB1, KLF2, NCK1, KANK1,
OXTR, TDRD7, ADGRG2, SOCS2, DMAC2L, RRAGD, HSPH1, MYRF, ANXA3, PACSIN2, GGH, MBNL2, FKBP11, CLK4, EIF6, CHST2, OAS2, IFITM1, UBA6, ATP1A1, GSTP1, GOLM1, ALDH1A1, ACSL5, IFIH1,
H2AC25, GSTO1, CLMN, RBM47, TNNT1, AOC1, CCL5, DDX11, LINC00623, TARP, IFIT2, HP, TMBIM6, YWHAE, FAM169A, PITPNB, SULT1A1, SAV1, ANKRD28, DSP, AIM2, HACD3, KLHL2, EFNB2, EDN3,
HERC5, OASL, TUBB2B, JAK2, CNIH1, ADGRE1, FKBP5, MALT1, PHF11, SLC39A14, RIGI, ADPRM, FTH1, CLDND1, OCRL, HOMER1, SAT1, IPO5, CASP7, IFI27, CLDN10, CTNNB1, SERPINA1, HOMER3, CLEC11A,
LY75, HSPA5, SPEN, ARHGEF18, NOD2, ALDH6A1, SLC7A1, ALDOB, SALL1, CNOT4, CTSS, KLF6, MAGEA3, MELK, PLEKHB1, ACSL4, SERPINC1, IL6R, GNAQ, KPNA4, VNN1, THOC7, SLC6A1, FGFR4, APOBEC3A,
IFIT5, SPINK1, APOL2, DCTN4, DCAF10, PPP2CB, PLLP, PHLPP1, GALNT6, BTG1, SLC25A13, GABRP, EIF3E, TNIP1, DAAM1, SLC25A28, HNRNPH1, PRKCSH, CD320, KDM6A, SORL1, RSAD2, DCPH1, CASP10, GRWD1,
TADA2A, TLK2, EDEM3, ZC3H13, SAMD9, COL4A2, ALDH8A1, H2BC5, PDZD8, AKAP8L, TMT1A, IFRD1, AKR1B10, CTNND2, HSDL2, PILRB, PAEP, SELPLG, ITPK1, ARGLU1, NPIPB3, ELOVL2, CDA, TRAM1, ZKSCAN1,
SLC26A3, SHFL, ARL4A, TMEM176B, PMP2, PSIP1, IL6ST, NDFIP1, GREB1, KLF5, PRDX4, ALB, VWF, TCL1B, GRAMD1C, ZNF107, ARAP2, HMGA1, TYMP, RMND1, RBM26, ANO1, CDKN1A, COL9A3, PDE4B

Link: https://ncbi.nlm.nih.gov/gene/1160
